Organism: Homo sapiens
Source: Enrichr library LINCS L1000 Chem Pert
Set type: genes differentially expressed after treatment with a drug or compound
Resource: https://clue.io/

Up-regulated or higher (26):
ARRB2, ASIC2, ASMT, ATF4, ATXN7L1, BTG3, CENPM, CENPS, COL8A1, DMP1, DNAH17, DNAJC12, DPYD, DSCR4, DTX3, EBP, FDFT1, FLNA, GGCX, GNG11, GOLGA2, NUP188, PMPCA, PRB1, RAC2,
VAV3

Down-regulated or lower (25):
ZKSCAN4, ATP6V0A1, PIP4K2A, BTD, PRR16, PTPN21, WASHC3, IGFBP1, PHC1, ALDH3A2, DECR2, CDH3, AAGAB, KHSRP, HUS1, PTPRJ, FGA, FOXM1, TRAM2, IFNA14, NPRL3, LGR4, PRDM16, JMJD7, IFT81

Set: CPC004 HT29 6H-triciribine-10.0
